LJP005 HS578T 24H-NVP-BEZ235-1.11
Homo sapiens, Enrichr library LINCS L1000 Chem Pert

Set type: genes differentially expressed after treatment with a drug or compound
Resource: https://clue.io/

Up-regulated or higher (118):
- NT5E (5'-nucleotidase ecto)
- SOX4 (SRY-box transcription factor 4)
- CAPRIN2 (caprin family member 2)
- HMGA2 (high mobility group AT-hook 2)
- KCNN4 (potassium calcium-activated channel subfamily N member 4)
- H2AC25 (H2A clustered histone 25)
- ME3 (malic enzyme 3)
- HOMER3 (homer scaffold protein 3)
- AHNAK (AHNAK nucleoprotein)
- SFRP1 (secreted frizzled related protein 1)
- RGL2 (ral guanine nucleotide dissociation stimulator like 2)
- ANXA4 (annexin A4)
- CCL18 (C-C motif chemokine ligand 18)
- ABCC3 (ATP binding cassette subfamily C member 3)
- IRS1 (insulin receptor substrate 1)
- DALRD3 (DALR anticodon binding domain containing 3)
- IMPDH2 (inosine monophosphate dehydrogenase 2)
- DHRS2 (dehydrogenase/reductase 2)
- PLIN2 (perilipin 2)
- VCAN (versican)
- PDGFC (platelet derived growth factor C)
- ASAP2 (ArfGAP with SH3 domain, ankyrin repeat and PH domain 2)
- DKK1 (dickkopf Wnt signaling pathway inhibitor 1)
- LTBP1 (latent transforming growth factor beta binding protein 1)
- INHBB (inhibin subunit beta B)
- MAFF (MAF bZIP transcription factor F)
- STX1A (syntaxin 1A)
- ADGRE5 (adhesion G protein-coupled receptor E5)
- RGS10 (regulator of G protein signaling 10)
- SLC25A24 (solute carrier family 25 member 24)
- RRAGD (Ras related GTP binding D)
- FNBP1 (formin binding protein 1)
- HS1BP3 (HCLS1 binding protein 3)
- SNHG32 (small nucleolar RNA host gene 32)
- COL18A1 (collagen type XVIII alpha 1 chain)
- KLF6 (KLF transcription factor 6)
- TSPAN31 (tetraspanin 31)
- CCND1 (cyclin D1)
- VAT1 (vesicle amine transport 1)
- PLPP3 (phospholipid phosphatase 3)
- CYRIA (CYFIP related Rac1 interactor A)
- SELENOP (selenoprotein P)
- ANK3 (ankyrin 3)
- NPC1 (NPC intracellular cholesterol transporter 1)
- PHYH (phytanoyl-CoA 2-hydroxylase)
- EIF3D (eukaryotic translation initiation factor 3 subunit D)
- SULT1C2 (sulfotransferase family 1C member 2)
- RPL36 (ribosomal protein L36)
- FEZ2 (fasciculation and elongation protein zeta 2)
- EIF3G (eukaryotic translation initiation factor 3 subunit G)
- CDKN1A (cyclin dependent kinase inhibitor 1A)
- SYNE3 (spectrin repeat containing nuclear envelope family member 3)
- FGF13 (fibroblast growth factor 13)
- SPATA20 (spermatogenesis associated 20)
- TPR (translocated promoter region, nuclear basket protein)
- CIRBP (cold inducible RNA binding protein)
- CCNG2 (cyclin G2)
- ANKRD36B (ankyrin repeat domain 36B)
- LETMD1 (LETM1 domain containing 1)
- PDP1 (pyruvate dehydrogenase phosphatase catalytic subunit 1)
- N4BP2L1 (NEDD4 binding protein 2 like 1)
- NOTCH2NLA (notch 2 N-terminal like A)
- PIK3IP1 (phosphoinositide-3-kinase interacting protein 1)
- AMIGO2 (adhesion molecule with Ig like domain 2)
- TPP1 (tripeptidyl peptidase 1)
- STON1 (stonin 1)
- SEMA3C (semaphorin 3C)
- SAT1 (spermidine/spermine N1-acetyltransferase 1)
- GAA (alpha glucosidase)
- DRC9 (dynein regulatory complex subunit 9)
- SAMD4A (sterile alpha motif domain containing 4A)
- CEP68 (centrosomal protein 68)
- DARS1 (aspartyl-tRNA synthetase 1)
- GABBR1 (gamma-aminobutyric acid type B receptor subunit 1)
- KLHL21 (kelch like family member 21)
- EPS8 (EGFR pathway substrate 8, signaling adaptor)
- CHI3L1 (chitinase 3 like 1)
- GALNT11 (polypeptide N-acetylgalactosaminyltransferase 11)
- GPX4 (glutathione peroxidase 4)
- NPC2 (NPC intracellular cholesterol transporter 2)
- PLCG2 (phospholipase C gamma 2)
- LINC00342 (long independently transcribed non-coding RNA 342)
- HDAC6 (histone deacetylase 6)
- PILRB (paired immunoglobin like type 2 receptor beta)
- CAMLG (calcium modulating ligand)
- CNPPD1 (cyclin Pas1/PHO80 domain containing 1)
- PEG3 (paternally expressed 3)
- SNCA (synuclein alpha)
- F13A1 (coagulation factor XIII A chain)
- OGT (O-linked N-acetylglucosamine (GlcNAc) transferase)
- OSBPL1A (oxysterol binding protein like 1A)
- LPIN1 (lipin 1)
- LMO3 (LIM domain only 3)
- VNN1 (vanin 1)
- ZNF292 (zinc finger protein 292)
- SH3BP5 (SH3 domain binding protein 5)
- NINL (ninein like)
- CDC42BPA (CDC42 binding protein kinase alpha)
- SLC5A3 (solute carrier family 5 member 3)
- ZFP36L2 (ZFP36 like 2 zinc finger CCCH-type)
- RALA (RAS like proto-oncogene A)
- MXRA7 (matrix remodeling associated 7)
- MDFIC (MyoD family inhibitor domain containing)
- RASGRP1 (RAS guanyl releasing protein 1)
- DLC1 (DLC1 Rho GTPase activating protein)
- PLAU (plasminogen activator, urokinase)
- F2R (coagulation factor II thrombin receptor)
- KLF7 (KLF transcription factor 7)
- CAPN2 (calpain 2)
- TFF1 (trefoil factor 1)
- TTC3 (tetratricopeptide repeat domain 3)
- PNMA8A (PNMA family member 8A)
- DNAJB2 (DnaJ heat shock protein family (Hsp40) member B2)
- RYBP (RING1 and YY1 binding protein)
- TRAK2 (trafficking kinesin protein 2)
- TFPI (tissue factor pathway inhibitor)
- NDRG1 (N-myc downstream regulated 1)
- FOXD1 (forkhead box D1)

Down-regulated or lower (114):
AKR1B10, AKR1C1, AKR1C2, AKR1C3, ALDH1A1, ALDH2, ALDH3A1, ASCC3, ASNS, ATP2A2, BNIP3, C1S, C3, CBR1, CDC25A, CDC42, CDC6, CEACAM1, CEACAM5, CFB, CFH, CFI, CHAC1, CKAP4, CLU,
CRISP3, CTPS1, CTSC, CXCL10, CXCL9, CYB5A, CYCS, DDIT4, DTL, EIF4EBP1, EIF5A, ESR1, FEN1, FKBP14, FOLR1, G6PD, GALNT7, GBP1, GINS1, GPX2, HLA-DRA, IARS1, IGFBP2, IGHM, IGKC,
IGL, IL32, JCHAIN, LAPTM4B, LMNB1, LRIG1, LRRC59, MARS1, MCM3, MFAP4, MLEC, MLLT11, MPZL2, MYBL2, MYCBP, NAT1, NME1, PCNA, PDIA4, PFKFB3, PGAM1, PGD, PHGDH, PIR, PITX1,
PLAC8, PPP1R3C, PSAT1, PSMD12, PSME2, PSPH, RGS1, ROBO1, RRM2, SCNN1A, SDF2L1, SEL1L3, SERINC5, SERPINA1, SKP2, SLC1A4, SLC31A1, SLC7A11, SLPI, SPTSSA, SRGN, SRSF1, TARS1, TCIM, TIGAR,
TIMM17A, TK1, TMEM47, TMPO, TNFAIP3, TNFSF10, TRIM16, TRIP13, TUBG1, TXNDC9, TYMS, VBP1, WARS1, WFDC2
